# Tetracycline (hydrochloride)_AN3 CA

Organism: Homo sapiens
Source: Harmonizome dataset Tahoe Therapeutics Tahoe 100M Perturbation Atlas
Set type: drug perturbation
Association: gene-drug perturbation associations by differential expression of gene following drug perturbation
Measurement: gene expression by RNA-seq

Tetracycline (hydrochloride) perturbation in AN3 CA cell line (Tahoe Therapeutics)

Increased expression (100):
- FN1 (fibronectin 1)
- PRELID2 (PRELI domain containing 2)
- ASPH (aspartate beta-hydroxylase)
- TPK1 (thiamin pyrophosphokinase 1)
- NALF1 (NALCN channel auxiliary factor 1)
- RPS3 (ribosomal protein S3)
- CALR (calreticulin)
- AKAP12 (A-kinase anchoring protein 12)
- EYA1 (EYA transcriptional coactivator and phosphatase 1)
- HSPA8 (heat shock protein family A (Hsp70) member 8)
- RPS7 (ribosomal protein S7)
- YWHAZ (tyrosine 3-monooxygenase/tryptophan 5-monooxygenase activation protein zeta)
- STC1 (stanniocalcin 1)
- YWHAQ (tyrosine 3-monooxygenase/tryptophan 5-monooxygenase activation protein theta)
- FNDC3A (fibronectin type III domain containing 3A)
- DST (dystonin)
- NPM1 (nucleophosmin 1)
- EFNA5 (ephrin A5)
- SLC25A36 (solute carrier family 25 member 36)
- PDK4 (pyruvate dehydrogenase kinase 4)
- SEC31A (SEC31 homolog A, COPII component)
- ANLN (anillin, actin binding protein)
- HIF1A (hypoxia inducible factor 1 subunit alpha)
- RUNX1 (RUNX family transcription factor 1)
- PTTG1IP (PTTG1 interacting protein)
- ALCAM (activated leukocyte cell adhesion molecule)
- ATM (ATM serine/threonine kinase)
- RNMT (RNA guanine-7 methyltransferase)
- FHIP1A (FHF complex subunit HOOK interacting protein 1A)
- SRP54 (signal recognition particle 54)
- ZSWIM6 (zinc finger SWIM-type containing 6)
- HYOU1 (hypoxia up-regulated 1)
- ERRFI1 (ERBB receptor feedback inhibitor 1)
- STX16 (syntaxin 16)
- ADAMTS6 (ADAM metallopeptidase with thrombospondin type 1 motif 6)
- ITGA6 (integrin subunit alpha 6)
- NPAS2 (neuronal PAS domain protein 2)
- CALU (calumenin)
- ARHGAP32 (Rho GTPase activating protein 32)
- PLCB1 (phospholipase C beta 1)
- RAD51B (RAD51 paralog B)
- RAB3GAP2 (RAB3 GTPase activating non-catalytic protein subunit 2)
- MDGA2 (MAM domain containing glycosylphosphatidylinositol anchor 2)
- LMO7 (LIM domain 7)
- FRMD4A (FERM domain containing 4A)
- MEOX2 (mesenchyme homeobox 2)
- ACSL3 (acyl-CoA synthetase long chain family member 3)
- PRKN (parkin RBR E3 ubiquitin protein ligase)
- TET1 (tet methylcytosine dioxygenase 1)
- TMTC2 (transmembrane O-mannosyltransferase targeting cadherins 2)
- USP11 (ubiquitin specific peptidase 11)
- PARP14 (poly(ADP-ribose) polymerase family member 14)
- OXR1 (oxidation resistance 1)
- PIR (pirin)
- MGA (MAX dimerization protein MGA)
- IFI16 (interferon gamma inducible protein 16)
- KIZ (kizuna centrosomal protein)
- ELL2 (elongation factor for RNA polymerase II 2)
- SPATA13 (spermatogenesis associated 13)
- FMN1 (formin 1)
- BABAM2 (BRISC and BRCA1 A complex member 2)
- GTF3C1 (general transcription factor IIIC subunit 1)
- ADAM17 (ADAM metallopeptidase domain 17)
- PRDX3 (peroxiredoxin 3)
- RBM26 (RNA binding motif protein 26)
- CD55 (CD55 molecule (Cromer blood group))
- PCDH7 (protocadherin 7)
- PEG10 (paternally expressed 10)
- ESYT2 (extended synaptotagmin 2)
- MTAP (methylthioadenosine phosphorylase)
- AFDN (afadin, adherens junction formation factor)
- IGFBP5 (insulin like growth factor binding protein 5)
- SORBS1 (sorbin and SH3 domain containing 1)
- MYO10 (myosin X)
- CD109 (CD109 molecule)
- LUC7L3 (LUC7 like 3 pre-mRNA splicing factor)
- DDIT4 (DNA damage inducible transcript 4)
- TMEM123 (transmembrane protein 123)
- GPRC5A (G protein-coupled receptor class C group 5 member A)
- MAPK14 (mitogen-activated protein kinase 14)
- PLEKHA5 (pleckstrin homology domain containing A5)
- PSD3 (pleckstrin and Sec7 domain containing 3)
- OGA (O-GlcNAcase)
- SERPINE2 (serpin family E member 2)
- SERPINH1 (serpin family H member 1)
- DHX32 (DEAH-box helicase 32 (putative))
- EREG (epiregulin)
- FAM169A (family with sequence similarity 169 member A)
- ELOF1 (elongation factor 1)
- DPYD (dihydropyrimidine dehydrogenase)
- VIRMA (vir like m6A methyltransferase associated)
- OS9 (OS9 endoplasmic reticulum lectin)
- ERO1A (endoplasmic reticulum oxidoreductase 1 alpha)
- NRIP1 (nuclear receptor interacting protein 1)
- CCNL1 (cyclin L1)
- PLIN2 (perilipin 2)
- PHF21A (PHD finger protein 21A)
- ZNF432 (zinc finger protein 432)
- SPATS2 (spermatogenesis associated serine rich 2)
- SMYD3 (SET and MYND domain containing 3)

Decreased expression (100):
- VIM (vimentin)
- GAPDH (glyceraldehyde-3-phosphate dehydrogenase)
- MT2A (metallothionein 2A)
- JMJD1C (jumonji domain containing 1C)
- ACTG1 (actin gamma 1)
- TRIO (trio Rho guanine nucleotide exchange factor)
- ZEB1 (zinc finger E-box binding homeobox 1)
- B3GALT1 (beta-1,3-galactosyltransferase 1)
- NFIB (nuclear factor I B)
- MKLN1 (muskelin 1)
- RPS6 (ribosomal protein S6)
- SBF2 (SET binding factor 2)
- PDE4D (phosphodiesterase 4D)
- FNDC3B (fibronectin type III domain containing 3B)
- SOX4 (SRY-box transcription factor 4)
- EEF2 (eukaryotic translation elongation factor 2)
- MED13L (mediator complex subunit 13L)
- PABPC1 (poly(A) binding protein cytoplasmic 1)
- AFF4 (ALF transcription elongation factor 4)
- ERBIN (erbb2 interacting protein)
- UBC (ubiquitin C)
- RAB7A (RAB7A, member RAS oncogene family)
- GBE1 (1,4-alpha-glucan branching enzyme 1)
- SRPK2 (SRSF protein kinase 2)
- DLG1 (discs large MAGUK scaffold protein 1)
- CTBP2 (C-terminal binding protein 2)
- ELF2 (E74 like ETS transcription factor 2)
- DEK (DEK proto-oncogene)
- MEST (mesoderm specific transcript)
- SEPTIN11 (septin 11)
- PARD3 (par-3 family cell polarity regulator)
- USP9X (ubiquitin specific peptidase 9 X-linked)
- RPS23 (ribosomal protein S23)
- BCOR (BCL6 corepressor)
- HMGA1 (high mobility group AT-hook 1)
- ZNF292 (zinc finger protein 292)
- KMT2C (lysine methyltransferase 2C)
- ARIH1 (ariadne RBR E3 ubiquitin protein ligase 1)
- CADM2 (cell adhesion molecule 2)
- PHIP (PHIP subunit of CUL4-Ring ligase complex)
- ANKRD12 (ankyrin repeat domain 12)
- GOLGA4 (golgin A4)
- HNRNPA1 (heterogeneous nuclear ribonucleoprotein A1)
- RPS19 (ribosomal protein S19)
- IMMP2L (inner mitochondrial membrane peptidase subunit 2)
- MSRB3 (methionine sulfoxide reductase B3)
- BMPR2 (bone morphogenetic protein receptor type 2)
- ASH1L (ASH1 like histone lysine methyltransferase)
- APLP2 (amyloid beta precursor like protein 2)
- BBX (BBX high mobility group box domain containing)
- ARID1B (AT-rich interaction domain 1B)
- RSRC1 (arginine and serine rich coiled-coil 1)
- RAD21 (RAD21 cohesin complex component)
- SENP6 (SUMO specific peptidase 6)
- CDK6 (cyclin dependent kinase 6)
- PRRC2C (proline rich coiled-coil 2C)
- RPS11 (ribosomal protein S11)
- ZFAND3 (zinc finger AN1-type containing 3)
- DYRK1A (dual specificity tyrosine phosphorylation regulated kinase 1A)
- RPLP1 (ribosomal protein lateral stalk subunit P1)
- SYNE2 (spectrin repeat containing nuclear envelope protein 2)
- FAF1 (Fas associated factor 1)
- GPHN (gephyrin)
- PCM1 (pericentriolar material 1)
- DMXL1 (Dmx like 1)
- RPS8 (ribosomal protein S8)
- HSP90AB1 (heat shock protein 90 alpha family class B member 1)
- TCF12 (transcription factor 12)
- UST (uronyl 2-sulfotransferase)
- PKM (pyruvate kinase M1/2)
- TEAD1 (TEA domain transcription factor 1)
- GSE1 (Gse1 coiled-coil protein)
- HNRNPC (heterogeneous nuclear ribonucleoprotein C)
- NT5C2 (5'-nucleotidase, cytosolic II)
- ATP5F1B (ATP synthase F1 subunit beta)
- KTN1 (kinectin 1)
- LOC112694756 (uncharaterized LOC112694756)
- HNRNPA2B1 (heterogeneous nuclear ribonucleoprotein A2/B1)
- ELOVL5 (ELOVL fatty acid elongase 5)
- ZFHX3 (zinc finger homeobox 3)
- VEGFA (vascular endothelial growth factor A)
- KDM6A (lysine demethylase 6A)
- YBX1 (Y-box binding protein 1)
- RNF216 (ring finger protein 216)
- CANX (calnexin)
- TAX1BP1 (Tax1 binding protein 1)
- BRD4 (bromodomain containing 4)
- NUCKS1 (nuclear casein kinase and cyclin dependent kinase substrate 1)
- TRPM7 (transient receptor potential cation channel subfamily M member 7)
- RPL32 (ribosomal protein L32)
- PTK2 (protein tyrosine kinase 2)
- TSHZ2 (teashirt zinc finger homeobox 2)
- ENAH (ENAH actin regulator)
- TENT4A (terminal nucleotidyltransferase 4A)
- RPS27A (ribosomal protein S27a)
- HNRNPU (heterogeneous nuclear ribonucleoprotein U)
- KMT2E (lysine methyltransferase 2E (inactive))
- RPLP2 (ribosomal protein lateral stalk subunit P2)
- AOPEP (aminopeptidase O (putative))
- TTC28 (tetratricopeptide repeat domain 28)
